Gene set: BRD-A13122391_16-HYDROXYTRIPTOLIDE_HT115_6.0_h_0.08_um
Species: Homo sapiens
Database: Harmonizome dataset LINCS L1000 CMAP Signatures of Differentially Expressed Genes for Small Molecules
Set type: small molecule perturbation
Association: gene-small molecule associations by differential expression of gene following small molecule perturbation
Measurement: gene expression by L1000 assay

Increased expression (50):
- CAPN2 (calpain 2)
- SOX11 (SRY-box transcription factor 11)
- SPINK2 (serine peptidase inhibitor Kazal type 2)
- GSDME (gasdermin E)
- SLC38A1 (solute carrier family 38 member 1)
- XIST (X inactive specific transcript)
- DYNLT1 (dynein light chain Tctex-type 1)
- GAGE3
- CCND2 (cyclin D2)
- ECM1 (extracellular matrix protein 1)
- HOOK2 (hook microtubule tethering protein 2)
- SLC5A6 (solute carrier family 5 member 6)
- S100A7 (S100 calcium binding protein A7)
- SMYD3 (SET and MYND domain containing 3)
- AMDHD2 (amidohydrolase domain containing 2)
- LGALS8 (galectin 8)
- PRAME (PRAME nuclear receptor transcriptional regulator)
- SERPINB4 (serpin family B member 4)
- GOLM1 (golgi membrane protein 1)
- SPARC (secreted protein acidic and cysteine rich)
- APOD (apolipoprotein D)
- 1060P11.3
- CDK19 (cyclin dependent kinase 19)
- COL6A1 (collagen type VI alpha 1 chain)
- SERPINE2 (serpin family E member 2)
- GSTA4 (glutathione S-transferase alpha 4)
- NDRG2 (NDRG family member 2)
- COL6A2 (collagen type VI alpha 2 chain)
- CALM1 (calmodulin 1)
- VIM (vimentin)
- KDM5B (lysine demethylase 5B)
- SNCA (synuclein alpha)
- TTC39A (tetratricopeptide repeat domain 39A)
- GNG12 (G protein subunit gamma 12)
- ITGA7 (integrin subunit alpha 7)
- SH3BGRL (SH3 domain binding glutamate rich protein like)
- TMEM158 (transmembrane protein 158)
- ACADVL (acyl-CoA dehydrogenase very long chain)
- LGALS1 (galectin 1)
- HOPX (HOP homeobox)
- COL1A2 (collagen type I alpha 2 chain)
- LEF1 (lymphoid enhancer binding factor 1)
- PMEL (premelanosome protein)
- TXNIP (thioredoxin interacting protein)
- PRUNE2 (prune homolog 2 with BCH domain)
- ATMIN (ATM interactor)
- IPO13 (importin 13)
- DBI (diazepam binding inhibitor, acyl-CoA binding protein)
- TKTL1 (transketolase like 1)
- MAPKAPK2 (MAPK activated protein kinase 2)

Decreased expression (87):
- ADM (adrenomedullin)
- AKR1C1 (aldo-keto reductase family 1 member C1)
- AKR1C2 (aldo-keto reductase family 1 member C2)
- CAVIN2 (caveolae associated protein 2)
- CCN2 (cellular communication network factor 2)
- CD163 (CD163 molecule)
- CEBPD (CCAAT enhancer binding protein delta)
- COPS7A (COP9 signalosome subunit 7A)
- CXCL1 (C-X-C motif chemokine ligand 1)
- CXCL2 (C-X-C motif chemokine ligand 2)
- CXCL3 (C-X-C motif chemokine ligand 3)
- CXCL8 (C-X-C motif chemokine ligand 8)
- CYTIP (cytohesin 1 interacting protein)
- DNAJB1 (DnaJ heat shock protein family (Hsp40) member B1)
- DPYD (dihydropyrimidine dehydrogenase)
- DUSP6 (dual specificity phosphatase 6)
- EIF4A1 (eukaryotic translation initiation factor 4A1)
- EIF5 (eukaryotic translation initiation factor 5)
- EIF5A (eukaryotic translation initiation factor 5A)
- EPHA2 (EPH receptor A2)
- ETS2 (ETS proto-oncogene 2, transcription factor)
- EXOSC4 (exosome component 4)
- FLRT3 (fibronectin leucine rich transmembrane protein 3)
- GBP1 (guanylate binding protein 1)
- GCA (grancalcin)
- GLUL (glutamate-ammonia ligase)
- HES1 (hes family bHLH transcription factor 1)
- HMOX1 (heme oxygenase 1)
- HSPA1A (heat shock protein family A (Hsp70) member 1A)
- HSPA6 (heat shock protein family A (Hsp70) member 6)
- HSPA8 (heat shock protein family A (Hsp70) member 8)
- HSPH1 (heat shock protein family H (Hsp110) member 1)
- ID1 (inhibitor of DNA binding 1)
- ID3 (inhibitor of DNA binding 3)
- IGKV4-1 (immunoglobulin kappa variable 4-1)
- IL1R1 (interleukin 1 receptor type 1)
- IL1R2 (interleukin 1 receptor type 2)
- IL32 (interleukin 32)
- INSIG1 (insulin induced gene 1)
- JMJD6 (jumonji domain containing 6, arginine demethylase and lysine hydroxylase)
- KCNJ15 (potassium inwardly rectifying channel subfamily J member 15)
- KLF10 (KLF transcription factor 10)
- KRT19 (keratin 19)
- LTBP1 (latent transforming growth factor beta binding protein 1)
- MARCKS (myristoylated alanine rich protein kinase C substrate)
- MCL1 (MCL1 apoptosis regulator, BCL2 family member)
- MEGF9 (multiple EGF like domains 9)
- MMP12 (matrix metallopeptidase 12)
- MMP7 (matrix metallopeptidase 7)
- MYC (MYC proto-oncogene, bHLH transcription factor)
- NET1 (neuroepithelial cell transforming 1)
- NFKBIA (NFKB inhibitor alpha)
- NNMT (nicotinamide N-methyltransferase)
- NOTCH1 (notch receptor 1)
- NTRK2 (neurotrophic receptor tyrosine kinase 2)
- OLFM1 (olfactomedin 1)
- P2RX5 (purinergic receptor P2X 5)
- PDGFC (platelet derived growth factor C)
- PGD (phosphogluconate dehydrogenase)
- PLK1 (polo like kinase 1)
- PPBP (pro-platelet basic protein)
- PTX3 (pentraxin 3)
- RAPGEF2 (Rap guanine nucleotide exchange factor 2)
- RGCC (regulator of cell cycle)
- RRS1 (regulator of ribosome synthesis 1)
- SAP30 (Sin3A associated protein 30)
- SERPINA1 (serpin family A member 1)
- SFN (stratifin)
- SIK1 (salt inducible kinase 1)
- SLC39A8 (solute carrier family 39 member 8)
- SOD2 (superoxide dismutase 2)
- SOX4 (SRY-box transcription factor 4)
- SYBU (syntabulin)
- TCIM (transcriptional and immune response regulator)
- TFPI (tissue factor pathway inhibitor)
- TGFBR2 (transforming growth factor beta receptor 2)
- THBS1 (thrombospondin 1)
- TKT (transketolase)
- TM4SF1 (transmembrane 4 L six family member 1)
- TNFAIP3 (TNF alpha induced protein 3)
- TNFAIP6 (TNF alpha induced protein 6)
- TNIP1 (TNFAIP3 interacting protein 1)
- WSB1 (WD repeat and SOCS box containing 1)
- XBP1 (X-box binding protein 1)
- YWHAE (tyrosine 3-monooxygenase/tryptophan 5-monooxygenase activation protein epsilon)
- ZFP36 (ZFP36 zinc finger CCCH-type)
- ZFP36L2 (ZFP36 like 2 zinc finger CCCH-type)
